Organism: Homo sapiens
Source: CM4AI KOLF21J CRISPRi Gene Perturbation Atlas, Harmonizome

Up-regulated genes (200):
ABCA8, ABCA9, ABHD15, ABRA, ACOT1, ACSM5, ACTA2, ADAM18, ADPRH, ADRB2, AKAIN1, AKR1B10, ALAS2, ALDH1A2, ALG10B, APOL1, AQP2, ARL4D, ATP11A, ATP5IF1, ATP6V0D2, BAHD1, BMP3, BMP5, BRMS1L,
BTBD16, C11orf87, C1orf87, C2CD4D, CACNA1S, CARNS1, CCDC27, CCDC9B, CCR4, CDCP2, CDHR4, CFAP52, CFAP97D2, CGA, CGB7, CHIT1, CIMIP2C, CIROP, CLDN22, CLEC4C, CPHXL, CPHXL2, CRYBA1, DAXX, DBX2,
DCT, DDX53, DNASE2B, DYRK3, ECM1, EHF, EIF2S3B, EMCN, EPM2A, ERGIC1, ESPNL, ESX1, F2RL2, FAM177B, FAM228A, FAM234B, FGF7, FICD, FNDC10, FUT5, GAS2L2, GATA6, GIPC3, GJA3, GOLGA6D,
GOLPH3L, GREM1, GRIA2, GRK7, GSDMA, GTSF1, GUCY2F, HABP2, HARS1, HBZ, HM13, HTR4, ICAM2, IFI27L2, IL18R1, IL2RA, INHBA, INSYN1, ITLN2, KCNF1, KCNK2, KMT2A, KRTAP13-4, LGSN, LMNTD1,
LOC124903372, LRRC15, LRRC38, LRRC63, MC5R, MDFIC2, MNX1, MPL, MUC3A, MYEOV, MYH7B, MYOC, NCBP2L, NEDD9, NEUROD2, NKPD1, NLRP6, NOTCH2NLR, NOXO1, NPPA, NPPB, NPR3, NR5A1, NRCAM, NXPE4,
OC90, OGFOD2, OR13G1, OR2L8, PAX2, PGBDF, PKD1L2, PLEKHN1, PLXND1, PNMA6F, POU2AF1, PRB4, PRR29, PRRT1B, PTPRQ, PVRIG, RAB29, RASA2, RERGL, RHCG, RHEX, RNF222, RNF227, RRP8, RSPO3,
S100B, SDHD, SERPINC1, SERTM1, SERTM2, SFTPB, SH2D6, SH3TC1, SIDT1, SLC48A1, SLC4A1, SLC6A17, SMIM22, SPACA9, SPDYE2B, SPIN1, SPINK9, SPSB2, SRD5A2, SRMS, STAP1, TAF7L, TAS2R10, TAS2R30, TAS2R50,
TEKT2, TFEC, THPO, TIGD3, TMOD4, TMPPE, TMPRSS15, TPPP, TRH, TRIM74, TRPM8, TSSK4, TTLL13, TUBB8B, TXNDC8, UBAP1, UBN2, VTN, VWC2L, ZFHX4, ZFP57, ZNF143, ZNF324B, ZNF503, ZNHIT3

Silenced gene: RSRC2
